# Cell-essential genes in Becker

Organism: Homo sapiens
Source: BioGRID ORCS
Library: Human CRISPR Library v.1.1 (CRISPRn, knockout, Cas9)
Format: Pool, negative selection
Genes scored: 17995
Analysis: BAGEL
Hit criterion: Score.1 (Bayes Factor) > 0.0
Study: Behan FM (2019), PMID 30971826

Genes with a Scaled Bayesian Factor (BF) greater than 0 were identified as fitness genes (hits) for this cell line in this CRISPR screen. The modified BAGEL analysis computed gene-level BFs by the sgRNAs by averaging them instead of summing them. A 5% FDR threshold was used.

Hits (1614):
GTF2E2, RPS12, NEDD1, HINFP, ANAPC10, PRPF19, PHF5A, NSF, COPS5, PRPF31, TOP2A, CCT3, TUBB, RPS3, POLR2G, RPL19, PCNA, HSPA8, NARS1, MAK16, PSMA2, MED11, SNRPF, RPL31, RPL12,
RPL11, RPA3, RGPD6, RAN, PSMD6, PSMD3, PSMD11, PSMB3, PSMA6, POLR2F, POLR2B, POLR2A, PLK1, NVL, MFAP1, MED20, LRR1, KIF23, KIF11, H2BC7, H2BC3, GTF2E1, EIF1AX, ECD, DARS1,
CDK1, BCL2L2-PABPN1, AURKB, ARL2, YARS1, XAB2, VCP, UBTF, UBL5, UBE2I, SUPT16H, SRP54, SNRPG, SNRPE, SNRPD3, SNRPD1, SNRPA1, SMU1, SBDS, SARS1, RPS29, RPS28, RPS23, RPS20, RPS15A,
RPL5, RPL37A, RPL34, RPL26, RPL23, RPL21, RPL15, RPL6, PHB1, ARIH1, SF3B6, EFTUD2, EIF3F, ISCU, RPL30, SOD1, PHB2, MED6, WDR77, SNU13, DHDDS, CKAP5, TRAPPC3, CSE1L, EIF3A,
SPC24, POLD1, RPL10A, WDHD1, PKMYT1, RPAP1, CENPK, PFDN6, HMGCS1, CDC27, RTF2, HSPA9, RPL3, POP1, PRPF38A, RPS21, SUPV3L1, RPS13, RUVBL2, YJU2, RPS18, COX7B, EEF2, CCT8, SRSF3,
RPS7, RCC1, RPL18A, CPSF3, RPA1, ALYREF, PFDN5, MED4, PSMA1, RPS15, DKC1, RPL13, NAA50, LSM7, EIF3B, TUBGCP4, RPL32, CENPN, EIF4A3, ABCE1, RPS11, GTPBP4, SF3B3, SF3B2, RPS19,
RPL7, ACTL6A, PPWD1, KRR1, RPS8, EEF1A1, GTF2B, CLP1, DBR1, NAT10, TSR2, CDC6, LSM5, LSM2, ATP5PB, EIF2B2, ABCB7, SPC25, NUF2, RRM1, RPL27A, RPL8, RPP38, PSMC3, POLR1F,
THOC2, HNRNPC, RPL36, RPS24, MAD2L1, SNRPB2, COPB1, PTPN11, ATP5F1A, SKIC8, COPB2, ZBTB35, EIF5A, RPS4X, POLR2L, SRSF2, ATP6V1A, RBX1, RAC1, NCBP2, TSLIG1, H3C15, WDR33, CCT6A, SF3B5,
ATP5F1C, MARS1, POLR3B, POLR2C, CENPM, CCNK, HAUS5, PNPT1, TRNT1, DDX54, PMPCB, ACTR10, RBMX, CENPW, CDC7, NEDD8, CDK7, KIN, PMF1, DTL, POLR1C, TIMM13, TONSL, UBA52, ERH,
LSM4, BANF1, DUT, PRELID1, LONP1, USP39, INTS11, DDX21, SEC61A1, ATP2A2, TTC27, POLR3H, EXOSC6, DENR, CHMP4B, RAD51, DHX37, GINS2, CIAO3, NOL6, ERCC3, DYNC1I2, SKA1, VPS25, NUTF2,
CRNKL1, KIF18A, SF1, GGPS1, PAK1IP1, MAT2A, RABGGTB, PRPF4, COPS2, VARS1, SUPT5H, SS18L2, SSU72, RHEB, CDC16, NUCLEOLIN, RBM17, BIRC5, TXNL4A, RPL17, BUD23, RFC5, CTDP1, GTF2A1, CDC5L,
DYNLRB1, NMD3, PUF60, EXOSC9, IMP4, POLR2D, LYRM4, SRSF1, PSMC5, PSMG4, SAE1, ESPL1, SCFD1, PSMB6, RIOK2, LTO1, EXOSC7, PRC1, ARCN1, NIFK, CENPE, ARMC7, HNRNPK, NIP7, MED28,
WDR82, PFDN2, ABT1, MCM6, CWC22, SRSF7, H2BC9, TBCB, RPS5, EXOSC3, GRPEL1, LARS1, RPS16, DDX49, LSM3, INTS9, CHMP2A, ANKLE2, RBBP4, GNL3, TICRR, WDR1, VPS28, MFN2, CDC123,
UXT, CDK9, COPA, CHEK1, ESF1, PSMD14, AQR, AK6, PPP1R7, EIF3I, RPL27, CRCP, SNRPD2, ABCF1, EIF4E, SART3, SF3A3, DAD1, MED14, GPN2, CPSF2, HNRNPH1, PSMB5, LAS1L, SMC6,
LUC7L3, UBE2C, CHAF1B, TAF1B, DONSON, PSMD12, PSMA7, PSMB4, POLR2H, SPDL1, RPS27A, GRB2, NOP16, RRN3, RRS1, NAA38, RPL18, NSA2, URI1, UPF2, RPS9, SNRNP25, PPP1CB, DHX15, CCT2,
CARS1, PRPF40A, U2AF1, FMC1-LUC7L2, MCM2, POLR2E, PSMA3, SDE2, WARS1, SF3A2, CDC73, RPLP0, SPOUT1, CDC23, MZT1, ATP5MJ, POLR3A, HJURP, NAA15, RNMT, MED31, EPRS1, ORC4, RRP15, BCAS2,
DDX52, PPP2R1A, AARS1, GTF2A2, PSMA5, VIRMA, ANAPC1, RFC3, PCBP1, CINP, CCT4, NOP9, USPL1, IMP3, PFDN1, NCBP1, EXOSC2, TCP1, PSMC6, SNAPC3, MRPL45, TUBA1C, PDCD5, H2AC14, SLU7,
FARSB, MTBP, PPIL2, PSMB1, PRKRA, XPO1, DHX9, RANGAP1, RPL7A, RACK1, RRP12, HAUS3, UTP6, RPL29, UBR4, ORC6, DDX47, TOP1, PPAN, RCL1, UBB, TPR, EIF4A1, H2BC4, POLR3F,
RPL4, INTS4, SNAPC4, RPLP2, GINS4, AATF, NPM1, RIOK1, CTCF, TP53RK, HAUS2, MMS19, TOMM22, RRM2, SNRNP35, PMPCA, PRMT5, FAM86B1, DDX10, EIF1AD, POLD2, ANAPC4, TARS1, HNRNPL, WDR18,
CLNS1A, DCTN6, SMC5, XRCC5, SNAPC5, ISG20L2, NOC2L, COX17, MED17, DTYMK, RNF4, MED22, PRPF8, SDAD1, NOP56, SNRNP200, NUP93, DHX16, CCNA2, WDR43, CCNH, PYROXD1, HCFC1, SPCS3, GINS1,
TRMT112, HEATR1, RBM22, PWP2, HAUS6, UTP20, GPN1, TACC3, POLR3K, UBA2, PNO1, NUDT21, NOL10, ARID4B, RPP14, EFL1, ZNF207, FBXO5, SF3A1, WDR46, ELOB, PWP1, MCM7, SMC1A, ACTR2,
INTS12, SRP19, NOB1, SNW1, LIN52, RPL14, MED30, ACTB, RBBP5, NRF1, KAT8, DHX8, QARS1, CIAO2B, RABGGTA, BUB3, MDN1, PSMB7, PSMD13, EIF3G, PDRG1, HYPK, RSL1D1, USP5, EIF2S3,
DYNC1H1, CDT1, DNAJC8, RRP9, SNRPB, CTNNBL1, INTS2, BRF1, PCID2, RARS1, BET1, MASTL, UROD, COX19, METAP1, SEC13, PRPF38B, PSMG3, TNPO3, RMP64, SON, UFC1, NSL1, LMNA, NLE1,
RUVBL1, AAMP, BRF2, EIF2B4, SMG6, PSMD1, ZNF830, RPL23A, VRK1, NPAT, TRAPPC1, DSN1, SAP30BP, NCAPG2, TBL3, NUP85, NUDT4, TUBG1, ESCO2, GARS1, NHLRC2, SSX2, SPCS2, EIF2B3, POLR2K,
PREB, TRAPPC11, RFC4, KCMF1, NSMCE4A, MTOR, KPNB1, RPS2, DDOST, QRSL1, ALG2, GUK1, SNRNP70, CCT7, RPSA, ATP6V1E1, RPS6, NDUFC2-KCTD14, PRELID3B, STX18, CTDNEP1, NRDE2, NUP160, IMMT, HMGCR,
SAP18, POLR2I, DDX42, GAK, ELL, RBBP6, UTP4, BYSL, KARS1, COPS4, RSL24D1, MTREX, SNUPN, ALDOA, DDX59, SKP1, MMS22L, FDX2, PSMD7, NOP58, OGT, ZNF69, PAM16, SNAPC2, NOP14,
EIF3D, PDCD11, LYRM7, OPA1, FCF1, NAPA, DHFR, PAFAH1B1, COPZ1, BCCIP, PGD, WDR3, MCM3, SNAPC1, SNRNP27, LSM6, NPLOC4, DCTN5, U2SURP, HAUS7, PLK4, ATP5PO, PDCD7, NGDN, ETF1,
FARSA, PSMC1, THOC3, TPX2, PPA1, ARGLU1, POLD3, ATP1A1, ELAC2, H2BC6, CDC45, ACTR1A, TXNL4B, WDR73, RINT1, SF3B4, TAF6, DPH3, RPF2, NCAPD3, UBE2N, RPL22, H2BC13, RPAP2, TIMM44,
GTF2H2C, SRBD1, UTP25, UBA1, RRP7A, RBM14, DDX18, DDB1, RACGAP1, MGAT4A, CPSF6, DCTN3, SMC4, TIMELESS, DDX56, CFAP298, FEN1, RPL13A, ZNG1C, RNPS1, EIF2B5, DROSHA, POLR1B, RBM39, CDC20,
KANSL2, DGCR8, THAP5, BPTF, EIF6, CCT5, SMC3, ATP5F1D, TUBA1B, PISD, MET, HAUS1, ENY2, NOL7, AGAP6, WDR36, ILF3, BOP1, CEP55, YRDC, KRTAP5-6, EIF3J, SYF2, BRIX1, NHP2,
RPL35, PPP1R12A, NUP133, CPSF1, HDAC3, VHL, NOL9, PLRG1, GPS1, RPTOR, TIMM9, ARF4, EIF5, TANGO6, EIF2S1, RAD51C, PCDHA8, CDC37, PMF1-BGLAP, NOP2, NCAPH2, MRPS10, TBCD, PPP1R10, TUBGCP3,
WDR70, RBM25, IPO11, XRCC6, ATP6V1B2, TPT1, TUT1, ILF2, POP4, MLST8, U2AF2, ATP6V0C, WDR5, THOC7, MCM5, DHX36, KRTAP5-10, CENPC, ZCCHC9, RGS13, PSMA4, SKA2, PPIL4, PGGT1B, PLGLB2,
SACM1L, CHCHD4, POLE, LAMTOR3, BUD31, TTC1, H2AC16, DIS3, RNGTT, HNRNPU, DDX20, RPP30, WTAP, POLR1H, TUBGCP2, ERCC2, YAE1, CELSR2, EIF1, NSMCE3, SYMPK, RNF113A, TIMM23, MIS12, RPL28,
CAPZB, SFPQ, EIF5B, TEX10, FSAF1, UBIAD1, MRPL44, RFT1, PPP1R15B, TXN, CWF19L2, GBF1, AFG3L2, TCEAL7, GNL3L, SGO1, DCTN4, RPP40, LTV1, RBMXL1, TSG101, ANAPC5, PPP1R2, TOMM40, TFIP11,
HAUS4, PSMC2, DNM1L, URB2, UTP11, SEC61G, CSTF3, GABPB1, TUBGCP5, DNTTIP2, SUPT6H, PHAX, EIF3M, POLE2, PPP1R11, EXOSC1, RAE1, MRPL23, DDX23, C19orf53, TIPIN, NCAPD2, NT5C3A, BUD13, SRCAP,
ESS2, WDR55, SPDYE1, DIMT1, H2AC17, FAM91A1, NUP214, POMP, LAGE3, SEM1, ORC1, MED7, MEPCE, DMAP1, ARPC4, MED10, TAF1A, EXOSC5, MAP1LC3B, UBE2M, TOP3A, SLF1, LSM11, ANAPC11, NUP155,
CCNL1, NELFCD, EAPP, MRPL47, SF3B1, HNRNPA2B1, PRPF6, TAF10, NUP54, EXOSC8, TCOF1, ISYNA1, VBP1, FECH, RPRD1B, MTPAP, H2BC11, EIF2S2, POLA2, MRPL34, ZNF431, SRSF10, RPS14, RPLP1, UBE2L3,
UTP14A, GTF2F2, NUBP1, GEMIN5, FTSJ3, LCE1E, DR1, PGAM4, BUB1B, CDC42, PRMT1, MCM3AP, UFD1, DNAJC17, ISY1, RRP36, DNAJC9, ERCC6L, PPIL1, CNOT3, INTS7, DAP3, RFC2, PES1, PABPN1,
RAD21, ADAR, KNL1, MRPS21, CFAP221, FBXW11, CUL3, TARDBP, CTAGE9, MYC, MOB4, SRP9, FAM133B, NUMA1, EXOSC4, UTP18, GTF2F1, UTP23, TAF12, SUB1, GMPPB, RPL38, AGR3, SRFBP1, WDR25,
H3C14, LDHA, LAMB4, H3-4, ATP6V1D, NCAPH, VMP1, PSMC4, ATR, NOM1, FCGR1BP, ARMC5, LSM12, PRPF18, TGS1, OIP5, MIMS1, SIN3A, AURKA, YBX1, PSMD2, NDC80, MYL12A, PELP1, DCTN2,
CIAO1, ACTR3, LCE3D, ZPR1, UGT1A5, SLBP, LCE1A, GSK3B, TFDP1, POP7, SHQ1, SMNDC1, 729574, SKAP2, NXT1, MRPL17, PRKRIP1, ATAD5, PARP11, NOP10, GPN3, WDR75, MAD2L2, GTF3C5, BANP,
GOSR2, LSG1, ATP5PF, HAUS8, ANXA8L1, DDX3X, ALG11, TRAPPC8, NUS1, ARL4A, TRAPPC5, CHERP, DNAAF10, ZNF484, GTF2H4, ATXN10, ELOC, NOTCH2NLA, MARS2, LACC1, ZCRB1, DDX46, PAPOLA, SBNO1, UPF3B,
SLC39A7, TFAM, RNF20, MCTS1, MIX23, HTATSF1, PRRC2A, SARS2, SUPT3H, UTP15, EWSR1, CENPL, USP37, DNAJA3, CENPI, IGBP1, RFC1, SVIP, TIMM8A, PPP1CA, DEFB106B, ACIN1, FNTA, RPL36A, RPL7L1,
KANSL1, GEMIN4, NUP62, POLR3C, WDR12, ZC3H8, ISCA2, AFG2B, EEF1B2, NKAP, MCRS1, LLPH, CSNK2B, MT1E, RBBP8, SSRP1, RBMX2, SETD1A, NDUFAF1, DDX41, SUGT1, PSMG1, COPS6, RTCB, HARS1,
DDX6, CACTIN, INTS1, UBFD1, OXA1L, MRPL9, CLDND2, AHI1, NHLRC3, NAPG, LETM1, SKA3, ARPC3, PRIM1, GPKOW, SLC31A1, HSPA5, INTS3, SSB, RPS25, WBP11, FIP1L1, PSMB2, GTF3C2, TUFM,
GFM1, GOLT1B, ZC3H13, PPP4C, UBA6, KLF16, RBM8A, NSMCE1, MRPS11, THG1L, MRPS5, CDC40, MAX, RABL2A, PFDN4, PARL, SLC35B1, INTS8, NANP, METTL17, MED27, WAC, ARPP19, LPGAT1, TMEM242,
WEE1, PITRM1, COX5B, OTOP1, COG3, TUBGCP6, KRTAP9-1, RRP1, ZNF407, MED18, IARS2, POLRMT, RPAP3, TMA16, APBB1IP, RPL37, NRBP1, TRRAP, GEMIN8, ZNF714, ANP32B, PRKG1, EIF5AL1, NUP58, CDK2,
OSBP, SYVN1, MCM4, SASS6, CEP192, RTF1, PRKAG1, IQCB1, C8orf88, SMC2, H4C14, CCDC59, SGO2, CIMAP3, MRPS18A, ATP6V1G1, ZBTB17, HSCB, DDX27, LIN7C, RPL35A, ORC5, MRPL1, CTR9, DIP2B,
SMG5, MED29, ARHGAP35, BARD1, PRKAR2A, CAPZA2, MRPS14, POLA1, ZNF124, ITGAV, ARAP2, ZNF92, LIN28B, CENPT, FNBP4, LUC7L2, MIS18BP1, SPANXC, TIPARP, GFPT1, 9142, SNRNP40, MRTO4, TOPBP1, METTL16,
GTF3C3, XPO5, ACTR6, MRPL20, TAF1C, EIF3C, GOLGA6A, RBM19, H2BC8, UCHL5, ACSL4, LCE2D, PSTK, PELO, ADSS2, DEFB128, BRAT1, ELF4, MED9, MED21, H2AC12, ALG5, DGCR6L, SAMM50, ATP5F1B,
UQCRC2, GPX4, COPS8, FERMT3, SCAF1, NOL12, MS4A7, SLC25A25, BMS1, GABPA, IPO7, PRADC1, KIF3A, NDUFAB1, CRLS1, STRAP, PRPF3, ZNHIT3, PTCD3, CMTR1, RAB7A, MRPS25, MORN2, RAD17, UPF1,
CDCA5, MCPH1, DSEL, MTRF1, XRCC4, RPP21, MRPS31, HCFC1R1, POLR3E, CCDC102B, SEH1L, GINS3, CEBPZ, MRPL48, INCENP, AASDHPPT, RNF24, BUB1, ATP6V1C1, SYT15, SEC63, NDC1, ALG6, POLR1E, INTS10,
SENP6, WNT6, ZMYM1, DNAI3, MIS18A, KRTAP10-12, PPFIBP2, GNG11, GNL2, BTBD3, NMI, GLRX5, MRPS35, ZNF780A, ANGPTL5, CAVIN4, BNIP1, DPAGT1, TMSB4Y, SANBR, ORC3, PABPC1, BRD8, NSMCE2, CRCT1,
GAPDH, PGAM1, BTAF1, GFER, POC1B-GALNT4, TIMM10, HAPSTR1, KRTAP5-8, HCCS, TAF1L, TCEAL9, SURF6, MRE11, TSFM, POP5, OSGEP, ARHGAP11A, ANAPC2, ICE2, DPF2, APLP2, NAA10, PDPK1, SNF8, ABCA6,
FOXP2, XRN2, STYX, MYH9, KRTAP5-11, LEO1, LCE2A, NAE1, ZNF267, RLIM, MRPL4, CAAP1, CLECL1, DHX38, TRAPPC13, THOC1, SYCP1, IFNA5, VPS18, YTHDC1, CIAPIN1, CHMP7, TFCP2L1, MRPL46, SCARF1,
AVEN, EDF1, TRAPPC2, PPP2CA, PCBP2, HESX1, PNN, RPA2, MTERF4, MRPL24, H3C13, NFYC, SCD, UBE2S, CYCS, NCOR1, RAB41, RMP24, CNOT9, LIMS3, TEFM, KRTAP4-11, REV3L, SLC25A26, CRYAB,
RPL22L1, MRPL10, RPP25L, SMARCE1, CD1C, DRD5, MGAT4D, GAB1, PCF11, IFT81, APOC2, USP7, MRPL11, COQ4, RBAK, TBK1, LIN9, FAM177A1, CDK11A, RAMAC, INTS13, ATP6V0D1, TM9SF3, PPP3CB, NUP98,
PTER, NPIPA5, MRPS34, SNX6, RDM1, AHCTF1, RCN2, H4C11, NXF1, CRKL, PNPLA8, HEATR9, CYP39A1, FAIM, COPS7A, IFT38, TUBG2, C14orf39, TERF1, PDE6H, BBS12, POLR1D, CCDC12, RNASE2, DMTN,
VAMP4, EDDM3B, AURKAIP1, PDCL2, UGT3A2, H3C1, DCUN1D1, MRPS27, NCAPG, DSCC1, ZNF564, GAR1, HSP90AA1, MRPS33, GLRX2, HNRNPF, ATP2B1, PPP1R13B, ANAPC16, FAM120A2P, COPE, FMR1, SUPT4H1, INPP5F, POC1B,
SMARCA5, ARHGAP6, SFSWAP, AKIRIN2, HNRNPM, ATP6V0B, CEP70, GML, NAA25, SPCS1, DYNLL2, EEF1G, PGAP6, FOCAD, EIF3E, GCSAM, FBL, NOA1, ATP6V1H, GLT1D1, CERS5, PPIA, ABCB5, MRPL53, SLC4A7,
PLEKHF2, BMP4, ARHGAP19, PARN, GTF2H1, G3BP1, AFG2A, MRPS18C, PSMD4, EIF3CL, DCAF10, C12orf42, MRPL39, UBE2U, ATRIP, DIS3L, LRPPRC, TVP23C, H2AC6, MRPL38, GSDMC, YJU2B, CCNYL1, CSTA, SAFB,
SLC25A3, TRMT6, UBE2D3, RGPD2, NPL, MRPL41, CD8B, KDM2A, RB1CC1, DLD, ARID2, LIPT1, KIF14, URM1, FANCI, SNRNP48, UBE2D2, RPS10, ELAVL1, CACNG2, EIF3H, ISCA1, PHGR1, ATP5ME, CACNG6,
TCEAL4, GCNT4, NAA20, FKBP1A, PPP1R8, DAP, CIMIP1, PTK2, RSPH9, PIK3CB, GABARAP, GNE, TIMM22, EIF1AY, TMEM14B, RNPC3, LGALS7B, AHCY, ITIH2, PIAS1, MCMDC2, PRAMEF11, ZNHIT6, TMEM230, ANTXR1,
GTF3C4, GEMIN6, PRCC, SUDS3, TRA2A, IQUB, SOX30, ZNF222, PTPN23, JUNB, CDAN1, C1D, TGFBR1, CPD, ANGPT1, STAM, DENND10, ALDH9A1, SARNP, TAF5, MTIF2, PLA2G4B, B3GNT6, ACO2, MAP2K4,
GOLGA6C, SLC35B4, H2AJ, UBE2NL, SRRT, COPRS, ANKRD50, ATP5MG, PCMT1, MVK, POLB, UGT2B17, KRT86, PRRC1

Cells: Becker (Astrocytoma Cell Line)
Setup: Timecourse, 14 Days
Phenotype: cell proliferation
